# nimodipine-5421

Organism: Homo sapiens
Source: Harmonizome dataset CMAP Signatures of Differentially Expressed Genes for Small Molecules
Set type: small molecule perturbation
Association: gene-small molecule associations by differential expression of gene following small molecule perturbation
Measurement: gene expression by microarray

Increased expression (100):
GM2A COPG2IT1 ATP10B CLCA2 DMXL2 NEURL1 CRAT CLDN15 PPP2R3B DOK5 PVR SLC4A7 MSC S100A7 CARD10 LRP12 CBX8 ASPH SOX4 PTPN2 C1orf21 LINC00260 OVGP1 OGFR EHD2
DSPP RAB30 C1orf105 LMAN1 FECH KLF13 PCLO GJA4 BLTP1 GPALPP1 NRSN2 CCT6A RCBTB1 CAMK2G TBX2 DTNA RRN3 PDE3B GLG1 TRMT2A TICAM1 FYN FH NOS1 NT5M
KLHL20 RFX2 RAB6A WNT5A FSCN1 CORT KIT MAP2K5 EVA1B PLAAT2 JMJD4 LIN7B PLAU CEP112 XYLB N4BP2L1 S100A11 AMPD3 PAFAH2 FBXO11 STK3 SAT1 H1-5 MMP14 S100A8
NF2 NF1 ITM2C SIK3 ADCK2 SKAP1 PRIM2 CYTH1 EDNRA AGAP2 VPS13C CLMN MORC2 FDX1 PPP5C G3BP1 TESK1 IGL ACTN4 ARL3 SFTPB POLM LONP2 ECE1 WNK1

Decreased expression (98):
AHDC1, AKR1B10, APOD, ARHGEF17, ATG16L1, ATP6V1G2, BATF, BST2, BTF3P11, CA5BP1, CD8A, CDKN2D, CHM, CIC, CLCN2, CLEC4E, CLIC2, CNNM1, CTSF, CYP4B1, DAPP1, DHX35, DNAH17, DPY19L1P1, DZANK1,
ELOA2, EPHA2, EPPK1, ETV7, EXD3, FADS2, FSD1, FURIN, GABRD, GDAP1, GNL1, GRTP1, GSTT4, H2AC15, H2BC11, H3C2, HERC3, HEY2, HOXC5, IFI27, IRF9, ITGAL, KDM7A, KIF13B, LZTR1,
MAK, MATN3, MFAP2, MICOS10P1, MRPL41, MYO1E, MYOZ3, NAA80, NDOR1, NEAT1, NEUROD4, NLRX1, ODAD2, PACS1, PAIP2B, PDE6B, PIP5K1A, PLSCR4, PNPLA6, PPP1R3C, PTPRCAP, RAC3, RIGI, RNF122, RPL23AP32,
SCGB2A2, SEMA4A, SERPINA5, SERPINI1, SLC12A5, SLC2A6, SLC35C1, SLC9A1, SNAPC2, SPTBN5, TESC, TFF2, THRAP3, TLR5, TMEM209, TMEM212, TMEM242, TMEM62, TRPV6, USB1, XYLT1, ZNF137P, ZNF747
